Gene set: LJP005 MDAMB231 3H-vemurafenib-10
Species: Homo sapiens
Database: Enrichr library LINCS L1000 Chem Pert
Set type: genes differentially expressed after treatment with a drug or compound
Resource: https://clue.io/

Up-regulated or higher (64):
KRT7, IMPA2, IGLV3-19, IGLV2-23, DDIT4, AKR1C2, FGG, CHAC1, HLA-DQA1, IGKV4-1, CTH, HERPUD1, IGLJ3, IGHM, PSAT1, H1-0, HLA-DPB1, ASS1, PTGES, GPER1, OPN3, ZMIZ1, MTHFD2, TSKU, EPAS1,
WARS1, UGDH, NFIL3, SOX17, BCAT1, BASP1, HLA-DQB1, SLC38A2, AARS1, IGKV3-20, PHGDH, PRAME, CLU, GUSBP11, GARS1, CDKN1B, STC2, POU2AF1, IGLV1-40, IGKC, AKR1C3, BCAM, AKR1C1, ADAMTS1, IGHD,
PSAP, SLC7A11, TSC22D3, CBS, ASNS, FKBP11, XBP1, RPS4Y1, AKR1B10, FBLN1, TUSC3, PPL, CADM1, IGKV1-5

Down-regulated or lower (55):
- ADM (adrenomedullin)
- ADRB2 (adrenoceptor beta 2)
- AKAP12 (A-kinase anchoring protein 12)
- CCN2 (cellular communication network factor 2)
- CCND1 (cyclin D1)
- CCNE2 (cyclin E2)
- CD83 (CD83 molecule)
- CDC25A (cell division cycle 25A)
- COL10A1 (collagen type X alpha 1 chain)
- CXCR4 (C-X-C motif chemokine receptor 4)
- DUSP4 (dual specificity phosphatase 4)
- DUSP6 (dual specificity phosphatase 6)
- DUSP7 (dual specificity phosphatase 7)
- EGR2 (early growth response 2)
- EGR3 (early growth response 3)
- ELK3 (ETS transcription factor ELK3)
- ENC1 (ectodermal-neural cortex 1)
- FABP7 (fatty acid binding protein 7)
- FOSL1 (FOS like 1, AP-1 transcription factor subunit)
- FZD7 (frizzled class receptor 7)
- GCH1 (GTP cyclohydrolase 1)
- GNAS (GNAS complex locus)
- HBEGF (heparin binding EGF like growth factor)
- HMGA2 (high mobility group AT-hook 2)
- HMGCS2 (3-hydroxy-3-methylglutaryl-CoA synthase 2)
- HOXB2 (homeobox B2)
- HOXC6 (homeobox C6)
- HS3ST1 (heparan sulfate-glucosamine 3-sulfotransferase 1)
- IER3 (immediate early response 3)
- ITGA4 (integrin subunit alpha 4)
- JMJD6 (jumonji domain containing 6, arginine demethylase and lysine hydroxylase)
- LAMC2 (laminin subunit gamma 2)
- LEF1 (lymphoid enhancer binding factor 1)
- LTB (lymphotoxin beta)
- MAFF (MAF bZIP transcription factor F)
- MAGEA3 (MAGE family member A3)
- MAGEA6 (MAGE family member A6)
- MAP7 (microtubule associated protein 7)
- MEF2C (myocyte enhancer factor 2C)
- MYB (MYB proto-oncogene, transcription factor)
- NAV3 (neuron navigator 3)
- NRN1 (neuritin 1)
- PDP1 (pyruvate dehydrogenase phosphatase catalytic subunit 1)
- PEG3 (paternally expressed 3)
- PHLDA1 (pleckstrin homology like domain family A member 1)
- PHLDA2 (pleckstrin homology like domain family A member 2)
- RFTN1 (raftlin, lipid raft linker 1)
- RGS4 (regulator of G protein signaling 4)
- SFRP4 (secreted frizzled related protein 4)
- SOX9 (SRY-box transcription factor 9)
- SPRED2 (sprouty related EVH1 domain containing 2)
- SPRY2 (sprouty RTK signaling antagonist 2)
- STX1A (syntaxin 1A)
- TMEM45A (transmembrane protein 45A)
- UAP1 (UDP-N-acetylglucosamine pyrophosphorylase 1)
